# Palmatine (chloride)_SK-MEL-2

Organism: Homo sapiens
Source: Harmonizome dataset Tahoe Therapeutics Tahoe 100M Perturbation Atlas
Set type: drug perturbation
Association: gene-drug perturbation associations by differential expression of gene following drug perturbation
Measurement: gene expression by RNA-seq

Palmatine (chloride) perturbation in SK-MEL-2 cell line (Tahoe Therapeutics)

Increased expression (100):
FMN1, FNDC3B, DST, RUNX1, FN1, HNRNPA2B1, WWTR1, SIPA1L1, NRG3, DCBLD2, FRMD5, PARP14, CTNNA1, CCND1, ICAM1, FLNA, ANXA2, PFKFB4, SPTBN1, AMOTL1, INPP5F, ANKRD28, TEAD1, HDAC9, IGF2BP2,
ENO1, NAV2, PPFIBP1, LDHA, RNF213, ZNFX1, ZBTB38, NEDD4L, ETV6, LPP, STAT1, SQSTM1, FBXL17, PTK2, PITPNC1, ABTB2, ABL2, CHST11, SVIL, ZBTB20, MACF1, CD44, OSBPL10, ST3GAL6, ATXN1,
OGA, CDK6, RIGI, PDE4D, PLSCR1, LINGO2, TM4SF1, GALNT2, IFIT3, SMAD3, UBASH3B, RAD51B, TBC1D5, EIF2AK2, SH3KBP1, TBL1XR1, BACE2, DTX3L, AKAP13, FGGY, OPHN1, NRP2, CYTH3, MAML2, IFI16,
ASPH, EXT1, CEMIP2, PTPRG, MSN, ADAR, PLOD2, RERE, TMTC2, FRMD4A, OAS2, DYNC1H1, FLNB, ASAP1, TRIO, ERBIN, SOX6, ITPR2, AFDN, IFI44L, CSMD3, FBXO32, CALM2, CTSB, MBNL1

Decreased expression (100):
LSAMP, RPS6, VIM, GAPDH, TMSB10, HSPA5, RPS3, RPL23, RPL35A, FTL, PTMA, NLGN1, PABPC1, RPLP1, SERPINE2, RPL34, AKAP12, RPS21, SPARC, GOLGA4, MT2A, RPS23, HSP90B1, RPL11, S100A9,
EEF2, RPL31, RPS13, RPL12, RPL36A, RPS19, GBE1, SREBF2, RPL37A, RPS14, GARS1, RPLP2, RPL32, RPS24, RPL37, DLGAP1, RPS8, RPS4X, CXCL8, EIF1, TOMM20, RPS12, RPL36, SLC39A11, RPL38,
TPT1, SNU13, P4HB, CTSD, ZCCHC7, RPS11, PRAME, RPS16, ITPR1, RPL8, ATF4, MAGI2, PRRC2C, PDIA3, RPS29, RPS27A, SERPINA3, IMMP2L, MT1X, MSI2, ATP1B3, ENO2, RPL19, RPS15, RPL5,
RPL26, LARP1, ASTN2, NAP1L1, MMP12, RPS17, NPM1, RPL17-C18orf32, MAP1LC3B, RPS27, DIP2C, RHOA, NACA, MFSD12, RPL28, RPS25, ENTHD1, RPL35, RPS5, LAMTOR5, RPL27A, ROBO2, HMGA1, SLC6A8, HSPA9
